Organism: Homo sapiens
Source: Enrichr library RNAseq Automatic GEO Signatures Human
Set type: genes differentially expressed between conditions of a GEO RNA-seq study

Up-regulated or higher (250):
AARS1, ABHD6, ACOT7, ACVR1, ADCYAP1, ADO, AEN, AGPAT3, AKR7A2, ANKRD33B, AP2B1, AP3M2, APLP1, ARK2N, ARMC6, ARPC4, ASB13, ATG2B, ATP11A, ATP6V0A1, ATP6V0A2, BACE1, BICC1, BLCAP, BMP2,
BMP4, BOP1, BYSL, C12orf75, C2CD2, CAMSAP2, CAP2, CAV1, CAVIN1, CCDC117, CCDC40, CCDC86, CCN3, CCND1, CCNH, CDC14B, CDC25B, CDKN1B, CELSR2, CEP131, CLPB, COMMD8, CPA4, CRIM1, CRLF1,
CSNK2A1, CTDSPL2, CTNNAL1, DAP3, DCAF12, DCP2, DDX39A, DEF8, DESI2, DHX30, DIS3, DKK1, DLX3, DPYSL2, DPYSL5, DSTYK, DUSP8, DYNLL2, DYNLT3, EAF1, EFNB2, ENO2, FAT3, FMR1, FN1,
FN3KRP, FOXRED2, FSCN1, GAS6, GFY, GPC2, GTPBP3, H2AX, HIPK1, HMGB2, HUNK, INA, INHBA, IRGQ, KCTD10, KDM4A, KIF1A, KLC2, KLF16, KLK10, KPNA6, KRT5, LAMB1, LAMP1, LIMD1,
LPAR1, LPGAT1, LRRC49, LRRC8A, LRWD1, MAN2A2, MAP3K14, MAP7D3, MCFD2, MEIOC, METTL16, METTL9, MEX3C, MPZL3, MRS2, MSANTD4, MTURN, MVB12B, MYBL1, NAA30, NCBP3, NCOA5, NCS1, NETO2, NF2,
NGEF, NPRL3, NTN1, NUFIP1, P3H2, PALD1, PARP1, PARVA, PCNX2, PDGFB, PGBD1, PHC2, PHLDA1, PIGQ, PIGW, PIP4K2B, PIP5K1A, PITPNB, PLCE1, PLRG1, POGLUT1, POLR2C, POMGNT1, POMGNT2, PPP2CB,
PPP5C, PRC1, PRDM11, PRRT3, PTMS, PTPN11, PTPN21, PTTG1IP, RAB22A, RAE1, RASSF3, RBBP8, RDX, RELB, RETREG3, RIMS4, RNF11, RNF5, RPA1, RPGRIP1L, RRP1B, RRS1, SAMD4A, SAP30L, SAPCD2,
SCD5, SCLY, SCN1B, SDAD1, SEMA3A, SET, SFPQ, SINHCAF, SLC20A2, SLC25A3, SLC35B4, SMAD5, SMIM13, SNRNP200, SNX9, SPATS2L, SPOCK2, SRD5A1, SRSF4, STMN1, STRN4, STXBP1, SVEP1, SYNM, TAPBP,
TBC1D10B, TEAD1, TFAP2A, TFDP1, TGFB2, THBS1, THSD4, TMEM109, TMEM158, TMEM184B, TMEM65, TMTC3, TNC, TNK1, TNPO2, TNRC6C, TOMM40, TPM1, TRAP1, TRIOBP, TRPM2, TTLL12, TUBB6, UBE2D1, UBE2S,
UBE4A, UBP1, UBR7, UCHL1, ULK2, UTRN, VHL, WEE1, WNT9A, XPO1, ZBED3, ZBTB12, ZBTB39, ZIC5, ZNF140, ZNF385A, ZNF45, ZNF468, ZNF511, ZNF629, ZNF777, ZNF787, ZPR1, ZXDA, ZXDB

Down-regulated or lower (250):
SPDEF GPRC5B S1PR1 TLR5 TENT5A DPYD TBC1D1 PADI2 FGG PJA2 PFKFB4 MB B3GNT3 CLEC7A CTSS ADH1C H2AJ STEAP4 TGM5 ARHGEF38 PSCA DEPTOR AGT PNRC1 SAMD9L
PDCD4 HK2 RHBDL2 IFIT3 ARHGAP40 FOS NCMAP LIPH SEC16B HPGD AL049829.1 CNN3 MALL SCPEP1 BICDL1 CARD6 TFPI TSPAN1 VGLL1 UPK2 ACSL1 SAT1 NWD1 HBP1 MGP
AC005077.14 S100A14 FRRS1 MAML3 UPK1B PPP1R3C CFH TOB1 SLC50A1 CALML5 LPCAT2 LYN ALPK3 MPZL2 FBLN5 YWHAE C4B SELENOP STING1 GLUL CEACAM1 AMY1B SCD ELAPOR1 ITIH6
CPAMD8 ALOX5 GBP2 CEACAM6 LIPA XBP1 GALNT3 BCL6 GAREM1 AZGP1 RBP1 BCL2L14 OVGP1 SAMD9 ATP1B1 IDH1 AGR2 GALNT10 RNF128 EXPH5 PTPN2 PLAAT3 SRD5A3 ZNHIT6 DBI
PDZD2 BTN3A3 CPHL1P RCSD1 GLO1 C1orf116 TMBIM1 BCO1 IL1RAP CHP1 PLBD1 ISLR CLDN16 APBA1 ADAM28 QPRT GRHL1 VNN2 CEBPD CAPS SLC34A2 BBOX1 ATP8B1 CHMP2A NDRG2
GTF2IP7 DEPP1 PIK3IP1 VNN3P ARFGEF3 EEA1 LDAF1 HLA-DMA GLYATL2 HSD17B12 PLAAT2 BCAS1 TP53INP1 KCNE4 BMP3 SYTL3 TANK PI3 PLA2G2A CD14 NPY1R MSN NTN4 PLCH1 CXCL17
STS INPP4B HCAR2 PPP1R1B EMP1 KDR ZNF107 SERPING1 AKAP6 APOB LRG1 LAPTM4A PALMD GPR87 TRIM6 MAN1A1 CREG1 CHI3L2 GABRP TCAIM USP53 ADGRE2 STC1 CAMTA1 LNX1
CHKA GLRX RDH10 CASP14 CAB39L FADS1 LRATD1 TOM1L1 PDE4B COXFA4L3 TMEM59 FKBP14 TNFSF10 PLAAT4 TTC39B CD74 HERPUD1 MEF2C DAPK2 LY6D PALM3 ARHGAP18 AFF1 LGALS3 SERPINA3
NFASC RAPH1 ITPRID2 UBAC2 CERS4 ALDH3B2 HSH2D C4BPA DIRAS3 CCNG2 IGSF10 NCK1 GBP4 ERP27 ETV1 TNS1 DNAJB9 RP11-515E23.1 VNN1 CD36 HOXB2 CFB IKZF2 TMC5 HMGN3
FYB1 CFI MUCL1 SPRY3 CTSH INSIG1 PAG1 HCAR3 TENT5C RAPGEF5 PIGR LYNX1 CASP10 CARD16 MUC20 KLHL24 MANSC1 C2 CASP1 ENPP4 CLDN1 RPS3A SLPI PLCG2 TRIM22

Gene list: Bbox1 Therapeutic Target Triple-Negative GSE152317 1
Study: GSE152317
